# BRD-A04706586_Dibutyryl-cAMP, sodium salt_HA1E_24.0_h_10.0_um

Organism: Homo sapiens
Source: Harmonizome dataset LINCS L1000 CMAP Signatures of Differentially Expressed Genes for Small Molecules
Set type: small molecule perturbation
Association: gene-small molecule associations by differential expression of gene following small molecule perturbation
Measurement: gene expression by L1000 assay

Increased expression (22):
- 1060P11.3
- ALOX5 (arachidonate 5-lipoxygenase)
- APBB2 (amyloid beta precursor protein binding family B member 2)
- ARL4C (ARF like GTPase 4C)
- CD40 (CD40 molecule)
- CD93 (CD93 molecule)
- DSC3 (desmocollin 3)
- EGFL6 (EGF like domain multiple 6)
- EZR (ezrin)
- FGB (fibrinogen beta chain)
- FGFR3 (fibroblast growth factor receptor 3)
- FGG (fibrinogen gamma chain)
- MAGEA4 (MAGE family member A4)
- NIT1 (nitrilase 1)
- PSMF1 (proteasome inhibitor subunit 1)
- RGCC (regulator of cell cycle)
- SLC6A8 (solute carrier family 6 member 8)
- TRDV3 (T cell receptor delta variable 3)
- TRIB3 (tribbles pseudokinase 3)
- TRIM13 (tripartite motif containing 13)
- XIST (X inactive specific transcript)
- ZNF395 (zinc finger protein 395)

Decreased expression (20):
SRPX, TFF1, CXCL12, BST2, GMDS, PDLIM1, MCUR1, SLC27A2, PLAC8, DEPTOR, TSPAN8, PRSS2, ZCCHC24, CDKN1C, LEPR, ADD3, TFF3, CDH2, ALDH1A3, TNC
